S100A1
Homo sapiens, Harmonizome dataset LINCS L1000 CMAP CRISPR Knockout Consensus Signatures

S100 calcium binding protein A1. The protein encoded by this gene is a member of the S100 family of proteins containing 2 EF-hand calcium-binding motifs. S100 proteins are localized in the cytoplasm and/or nucleus of a wide range of cells, and involved in the regulation of a number of cellular processes such as cell cycle progression and differentiation. S100 genes include at least 13 members which are located as a cluster on chromosome 1q21. This protein may function in stimulation of Ca2+-induced Ca2+ release, inhibition of microtubule assembly, and inhibition of protein kinase C-mediated phosphorylation. Reduced expression of this protein has been implicated in cardiomyopathies. [provided by RefSeq, Jul 2008] (NCBI Entrez Gene Database, 6271)

Link: https://ncbi.nlm.nih.gov/gene/6271
Set type: gene perturbation
Association: gene-gene associations by differential expression of gene A following perturbation of gene B
Measurement: gene expression by L1000 assay

Increased expression (250):
RPS4Y1, EIF1AY, TFF3, CDC20, KDM5D, SORD, IGFBP2, IMPA2, SKIC8, DCXR, AKR7A2, MAP2K6, BIRC5, TFF1, OLFM4, AKR7A3, SELENOP, CXCL12, ZNF589, POLE2, ECI2, NPTX2, NTS, CDH1, AOC1,
PIN1, TSPAN8, KLK11, GREB1, C7, GTPBP8, PSME1, ENOPH1, DLGAP5, IGFBP5, SST, CRYL1, RPA2, NUSAP1, LGALS13, ALDH6A1, ARID4A, CRYBG1, NUP85, NMU, ANO10, HMGB2, SFRP1, PLK1, CHN2,
ADD3, NEK2, ICMT, UBE2S, ABHD10, CDKN1B, H1-10, DCK, TDP1, FLOT2, COLEC11, FTO, STEAP1, ARG2, LYZ, TUBA1A, ACP3, COMMD8, HMGN4, CDKN3, NQO1, PIMREG, CETN2, CALML4, KIF20A,
SIVA1, NDN, MYB, TSPAN7, MARCKSL1, RAD23B, CEP15, EMC9, PCK1, CD320, EAF2, AKR1B10, SLC2A4RG, ARG1, DDX3Y, TMPO, SLC6A8, GUCY2C, APIP, BLTP2, HOXB6, AP2S1, H2AZ2, PRKAR2B, PELI2,
RNASEH2A, SINHCAF, KLK12, CCDC85B, HSD11B1, NSDHL, SNCAIP, PTK2, PPA2, THYN1, SCNN1A, UBR7, PRUNE2, CCNA2, JPT1, LIG1, SSBP2, PAH, SPINT2, PECR, DNASE1L3, ATP6V1D, CDC42, HSDL2, ESD,
TMEM106C, CTSG, BANK1, SLC47A1, OIP5, ZMYM2, LSM2, IVNS1ABP, ACOT7, TMEM14A, GSTM3, HAL, RLIG1, MAD2L1, GRAMD1C, TMEM38B, SDHAF3, CHKB, ASF1B, UBE2N, ALDH1A2, ALDH1A1, NUP37, RPS5, PPP2R3C,
EIF4E, AGR2, ANP32E, SERPINE2, RANBP1, DHCR7, AGPAT1, ACD, POLR1D, NUCKS1, CCNB2, AURKA, PRSS3, YKT6, CA14, PLN, HEPH, POLB, EFCAB11, ESR1, PLP1, HPRT1, RPA3, FASN, GMDS,
TUBB2A, NHS, DDAH2, ERLIN2, ENPP4, CTNNAL1, NPY, MANSC1, HMGN5, LMNB1, CYB561, GGCT, MT1G, RUVBL1, KLHL23, SSX2IP, TRMT5, RPS6KA1, ASRGL1, PDZD8, SERPINB6, TIMM9, MAL, RFC3, TBC1D16,
HMMR, SNCA, TCF21, SLC37A4, MICU2, GLRX5, ZMYM3, CRIP1, PEX2, ALDOB, PRIM1, VBP1, SEPHS1, SERPINB9, COQ2, FAM111A, SLC27A2, ACYP1, HADHA, PI3, HMGB3, GCA, LGR4, CHGA, KRT1,
CA12, CHPT1, ARL6IP1, ASH2L, HAT1, FABP1, DLK1, TXNIP, RDH11, FST, DERA, MATN2, PRPS1, ACTL6A, ANXA6, DDHD2, CLEC11A, PRPF4, RAB25, CAPZB, NQO2, CDCA4, CEACAM5, PLVAP, CANT1

Decreased expression (250):
XIC, KRT7, HSPA1A, SIK1, KRT17, KRT14, DKK1, COL11A1, CADM1, TFPI2, MET, LIMCH1, SLPI, OXTR, DSP, KRT15, CRYAB, KANK1, PIP, C3, ADAM10, FOLR1, GPRC5A, CYP4B1, GOLGA8A,
POSTN, TRIB3, TFAP2C, GRB7, SNAI2, HSPA6, SCGB2A2, RBM34, LAMB3, FXYD5, GPNMB, TCTA, GADD45A, AREG, HMOX1, PAPSS2, CFB, CDKN1A, INHBA, BHLHE41, TRIP6, EMP1, SIRPA, GNAS, LAMC2,
VGLL4, PTHLH, PXDC1, AQP3, S100A10, DIPK1A, SOX11, MLLT3, LAMP3, IER5, CXCL10, CHI3L2, TIPARP, PDE4DIP, ASS1, MVP, RBMS1, KRT23, ZBTB38, CD14, MCL1, C1QB, ANKRD10, OSMR, IL6R,
VSIG4, EGR1, SOX9, ADM, DUSP5, SYNM, RHOB, RGS16, PTGES, CX3CR1, MX1, DDRGK1, RUNX1, HSPH1, TNFRSF10B, GADD45B, SLC39A8, MAFB, HLA-DQA1, SLC1A3, CP, SMAD7, TNFAIP6, VEGFA, MFAP3L,
DUSP2, TRIM29, LHFPL2, MN1, EIF2S3, GPR137B, SYNE1, USP47, MFSD1, PMEPA1, AKR1B1, FNDC3B, MMP7, ENAH, ATF3, RRAGD, PPP1R15A, SLC30A1, FOSB, SHC1, SOD2, GSDME, KLHL24, EGR2, LRRC15,
CD163, ZNF281, TRAF3IP2, STC2, KDM5A, CEL, DOCK9, PDZD2, YTHDF1, SMC1A, CALML5, SLC34A2, ATP8B1, IL32, HOXC10, THBS2, MFAP5, MEF2C, RAB9A, ZNF160, UPK1B, IRS2, NNMT, PMAIP1, BTG3,
C1QA, KIAA0040, NPC1, IFI16, C4BPA, KRT5, PPP2CB, CXADR, RPS27L, DUSP3, DDX21, CYBB, FBXW12, LAPTM4B, KLF9, GBP2, NCOA3, SERPING1, HSPB8, OLR1, SEMA3C, TLR2, RSAD2, CLU, SWAP70,
GABARAPL1, ANOS1, NOTCH2NLA, DTX4, STX4, YPEL5, B4GALT5, FRS2, SOX4, RNFT1, ZFP36, ISG20, CTSA, P4HA2, SLC7A5, RBPMS, PLAAT3, DRAM1, CEBPB, ZIC1, CSTB, KLF6, AIM2, FADS3, FAM107A,
CCL4, FAT1, EZR, IGF2R, KLF4, NEAT1, SMARCA2, PFKFB3, RDX, ISLR, DAB2, TXNDC9, KRT18, MGLL, RND3, WWC1, KMO, PON3, PLK3, TNFSF10, EDNRB, JMJD1C, TM9SF2, GRN, HOMER1,
BMP2, BAMBI, COL7A1, SEC62, INPP4B, ZNF721, MAST4, AKR1C2, SEMA5A, SLC31A2, HBEGF, ABCA1, GRAMD2B, TPP1, SEPHS2, HDAC9, OFD1, PDE8B, ARID5B, CUX1, DNAJB2, MMP19, DNAJB1, KLF2, RNF114
